Gene set: Erlotinib_HS-578T
Species: Homo sapiens
Database: Harmonizome dataset Tahoe Therapeutics Tahoe 100M Perturbation Atlas
Description: Erlotinib perturbation in HS-578T cell line (Tahoe Therapeutics)
Set type: drug perturbation
Association: gene-drug perturbation associations by differential expression of gene following drug perturbation
Measurement: gene expression by RNA-seq

Increased expression (100):
- CXCL8 (C-X-C motif chemokine ligand 8)
- VIM (vimentin)
- SPARC (secreted protein acidic and cysteine rich)
- HSP90AB1 (heat shock protein 90 alpha family class B member 1)
- RPS6 (ribosomal protein S6)
- VEGFA (vascular endothelial growth factor A)
- HSP90AA1 (heat shock protein 90 alpha family class A member 1)
- BNIP3L (BCL2 interacting protein 3 like)
- LDHA (lactate dehydrogenase A)
- NALF1 (NALCN channel auxiliary factor 1)
- NPM1 (nucleophosmin 1)
- GOLGA4 (golgin A4)
- TOP2A (DNA topoisomerase II alpha)
- RPL26 (ribosomal protein L26)
- GOLGB1 (golgin B1)
- EFNA5 (ephrin A5)
- CLIC4 (CLIC family member 4)
- RPS8 (ribosomal protein S8)
- GBE1 (1,4-alpha-glucan branching enzyme 1)
- CENPF (centromere protein F)
- TPM4 (tropomyosin 4)
- PDE10A (phosphodiesterase 10A)
- DOCK5 (dedicator of cytokinesis 5)
- ADAMTS6 (ADAM metallopeptidase with thrombospondin type 1 motif 6)
- RPS12 (ribosomal protein S12)
- BZW1 (basic leucine zipper and W2 domains 1)
- ACTR3 (actin related protein 3)
- AKT3 (AKT serine/threonine kinase 3)
- RPS2 (ribosomal protein S2)
- TIMP1 (TIMP metallopeptidase inhibitor 1)
- GNAI3 (G protein subunit alpha i3)
- RPL12 (ribosomal protein L12)
- POTEF (POTE ankyrin domain family member F)
- TMSB4X (thymosin beta 4 X-linked)
- PTK2 (protein tyrosine kinase 2)
- HP1BP3 (heterochromatin protein 1 binding protein 3)
- KCNMA1 (potassium calcium-activated channel subfamily M alpha 1)
- COL4A1 (collagen type IV alpha 1 chain)
- TM9SF3 (transmembrane 9 superfamily member 3)
- ITGA2 (integrin subunit alpha 2)
- DLG1 (discs large MAGUK scaffold protein 1)
- MYH9 (myosin heavy chain 9)
- ANXA1 (annexin A1)
- LRRFIP1 (LRR binding FLII interacting protein 1)
- GLS2 (glutaminase 2)
- ATP13A3 (ATPase 13A3)
- DSTN (destrin, actin depolymerizing factor)
- VMP1 (vacuole membrane protein 1)
- NFE2L1 (NFE2 like bZIP transcription factor 1)
- SEC61A1 (SEC61 translocon subunit alpha 1)
- STAT1 (signal transducer and activator of transcription 1)
- RPL5 (ribosomal protein L5)
- SNX9 (sorting nexin 9)
- POSTN (periostin)
- SRGAP1 (SLIT-ROBO Rho GTPase activating protein 1)
- UACA (uveal autoantigen with coiled-coil domains and ankyrin repeats)
- YWHAE (tyrosine 3-monooxygenase/tryptophan 5-monooxygenase activation protein epsilon)
- RSRC1 (arginine and serine rich coiled-coil 1)
- IL6 (interleukin 6)
- VCAN (versican)
- HNRNPA2B1 (heterogeneous nuclear ribonucleoprotein A2/B1)
- FTH1 (ferritin heavy chain 1)
- UBC (ubiquitin C)
- PTBP2 (polypyrimidine tract binding protein 2)
- CSDE1 (cold shock domain containing E1)
- TCEA1 (transcription elongation factor A1)
- RPL11 (ribosomal protein L11)
- RPL7 (ribosomal protein L7)
- TXNRD1 (thioredoxin reductase 1)
- MSN (moesin)
- NUP58 (nucleoporin 58)
- TMBIM6 (transmembrane BAX inhibitor motif containing 6)
- NIPBL (NIPBL cohesin loading factor)
- FCHSD2 (FCH and double SH3 domains 2)
- RPLP0 (ribosomal protein lateral stalk subunit P0)
- LGALS1 (galectin 1)
- AKAP13 (A-kinase anchoring protein 13)
- SP100 (SP100 nuclear body protein)
- EEF2 (eukaryotic translation elongation factor 2)
- MBD5 (methyl-CpG binding domain protein 5)
- ZNF654 (zinc finger protein 654)
- SRGN (serglycin)
- MAGI3 (membrane associated guanylate kinase, WW and PDZ domain containing 3)
- RPL37A (ribosomal protein L37a)
- RACK1 (receptor for activated C kinase 1)
- ECT2 (epithelial cell transforming 2)
- FER (FER tyrosine kinase)
- NBAS (NBAS subunit of NRZ tethering complex)
- OPTN (optineurin)
- SMC4 (structural maintenance of chromosomes 4)
- ZSWIM6 (zinc finger SWIM-type containing 6)
- SETD2 (SET domain containing 2, histone lysine methyltransferase)
- CDK19 (cyclin dependent kinase 19)
- EIF3A (eukaryotic translation initiation factor 3 subunit A)
- EPRS1 (glutamyl-prolyl-tRNA synthetase 1)
- RPL17-C18orf32 (RPL17-C18orf32 readthrough)
- CALM1 (calmodulin 1)
- SLC16A1 (solute carrier family 16 member 1)
- TPM2 (tropomyosin 2)
- BTBD9 (BTB domain containing 9)

Decreased expression (100):
FN1, IGFBP3, COL1A1, COL6A3, HSPA5, CALR, EXT1, NDRG1, TGFBI, MT2A, LOX, PLOD2, TMSB10, COL1A2, CD44, PABPC1, SLC39A14, GAPDH, IER3, CALU, HSP90B1, COL5A1, ELL2, TM4SF1, LTBP1,
FTL, AHNAK, ANXA2, PLEC, UBR5, PTMA, NKAIN3, P4HA2, DCBLD2, LMAN1, CTSB, GNB1, MT1X, TNFRSF10B, ASPH, ZNF292, WSB1, SERPINE2, NAMPT, OSMR, COL6A2, HIF1A, PALLD, MAP4, GANAB,
DPYSL3, MTSS1, PAPPA, VCL, HLA-B, MICAL2, ICAM1, UGDH, ADM, PGK1, S100A10, COL6A1, KLF7, NPEPPS, ITGA5, SLC5A3, KDM3A, RAP1B, SLC25A37, EIF4A1, BRD4, ZC3HAV1, FBXO32, NUFIP2, TFPI,
SLC6A6, SLC25A36, DDX17, PSD3, DPYD, FAM20C, TCF25, ZFAND3, TAF1D, TGFB1, TRPS1, CAPZA1, PTPN12, TNIP1, MTDH, JUN, ABI3BP, PJA2, ATP1B3, SMYD3, PXDN, GLIS3, SMAD5, HAS2, SDCBP
